MAP4K4 knockdown 96h A549
Homo sapiens, Enrichr library L1000 Kinase and GPCR Perturbations

Set type: genes differentially expressed after knockdown, knockout, mutation or overexpression of the named gene
Resource: https://clue.io/

Up-regulated or higher (300):
ABCA11P, ABHD6, ABHD8, ACOX1, ACTL6B, ADAM30, ADAM5, ADAMTS8, ADCYAP1R1, AGTR2, ALDOAP2, ALPI, AMBN, ANKRD13C-DT, ANKRD40CL, ART4, ASB8, ASMT, ASMTL-AS1, ATP6V1G2, ATPAF2, ATXN3L, AVEN, AZI2, B3GAT3,
BAIAP2L2, BEND5, BFSP1, BLZF1, BMP5, BMP8B, BPY2, BRSK2, BTNL2, C19orf73, C22orf46P, C5AR2, CACNA1E, CACNG2, CAMK1G, CAPN10, CASP2, CASS4, CCDC177, CCL25, CCR8, CDKL1, CELA2B, CEP41, CFAP74,
CFTR, CHRM5, CIRSR, CNGB3, CNKSR2, COLQ, COQ6, COX10, CPLANE2, CPLX2, CRISP1, CRYBA1, CTDSPL, CTNNA3, DCAKD, DDR1-DT, DHRS12, DHX57, DLGAP1, DLX4, DNAH3, DNAJC28, DOCK5, DOP1A, DRD3,
DRD4, DST, EDDM3A, EFCC1, EFR3B, ERC2-IT1, FAM186A, FARS2, FBXO22, FBXO41, FCGR1A, FETUB, FLAD1, FLJ11292, FLJ13224, FN3K, FOXD2, GAS8-AS1, GDF5, GEMIN8, GJA1, GLRA2, GNAO1, GNAT2, GNL3LP1,
GPR173, GPR3, GPR32, GPR50, GRIA1, GRIK4, GRIP1, GRM7, GUCY1A2, GUCY2C, H6PD, HCRT, HCRTR1, HDLBP, HERC2P3, HOXB8, HPS1, HS3ST3B1, HTR1A, HTR3B, HTR4, HYDIN, ICAM5, IDH3G, IL17A,
IL3, IL9R, IMPG1, ITGA9, IVD, JAK3, KCNC1, KCNJ6, KLHL35, KRT37, LARGE1, LGALS13, LILRP2, LINC00474, LINC01558, LOC100128640, LOC100294145, LOC145678, LPAL2, LPAR2, LRIT1, LRRC36, LRRC37BP1, LY6G6E, LYRM9,
MADCAM1, MAN2C1, MAP1A, MC5R, MCF2, MGAT3, MIF, MIR622, MOCS3, MRM1, MSI1, MTHFSD, MTMR8, MTNR1A, MUSK, NDUFB7, NENF, NEURL1, NIPAL3, NOL7, NPAS1, NPBWR2, NPVF, NR1I2, NR2E3,
NR6A1, NRAP, NTN1, ONECUT1, OPRK1, OPRM1, OR2B2, OR2F1, OR7E156P, OR7E19P, OTOF, PAK5, PARP3, PCBP3, PCSK2, PDE11A, PFKFB1, PHAF1, PHF24, PHKG2, PHLPP2, PKNOX2, PLA2R1, PLAAT2, PLCB2,
PLCH1, PLEKHA6, PMS2P4, POU3F3, PPIEL, PPP1R37, PPP6R2, PRDM13, PRKN, PRLR, PSG1, PSG2, PSG3, PSG6, PSG7, PSG9, RAB4B, RABGGTA, RAD52, RARB, RDH8, RGS11, RGS6, RHBDL1, RRAGB,
RRH, RYR2, SCAND2P, SEC14L3, SEMA4G, SERGEF, SH2D3C, SIRT4, SLC1A6, SLC22A13, SLC25A30, SLC2A11, SLC35E2B, SLC52A1, SLC6A9, SLC8A2, SLC9A7, SNAP91, SNCB, SP3P, SPACA9, SPAM1, SPINT3, SPN, SSX7,
STAM2, STMN3, TACR1, TACR3, TAS2R7, TAS2R8, TAS2R9, TBX1, TBX10, TCL6, TCP10L3, TEX11, THPO, THRA, TIAM1, TIGD6, TK2, TMC7, TMEM151B, TMEM212, TMEM222, TNNI3K, TNR, TREH, TRIM15,
TRIM46, TRPC6, TRPM6, TSPY1, TSR3, TTLL1, TTTY2, TUBA8, UBR2, UGT2B15, UNC5C, USP49, VAX2, WNT11, XYLB, YIPF4, ZDHHC24, ZFR2, ZNF280D, ZNF3, ZNF343, ZNF460, ZNF688, ZNF749, ZNF79

Down-regulated or lower (300):
ABCD4, ADAM19, ADM2, AMPD3, ANKRD1, ANKRD40, ANKS1B, ANP32A, AOC2, APAF1, ARHGAP11A, ARHGAP33, ARK2N, ARNT, ARVCF, ATAD3A, BAZ2A, BCL2, BICDL1, BIN3-IT1, BIRC5, BMP3, BRD8, BRF1, BTBD7,
BUB1, C14ORF56, C1QBP, CAPN11, CCDC134, CCDC15, CCDC82, CCDC9, CCIN, CCL24, CCNB2, CCNP, CCNT2, CDC14A, CDC25C, CDK13, CDK17, CEACAM3, CEMP1, CEP152, CEP97, CGGBP1, CHRNA10, CHRNE, CIT,
CLASP2, CLTA, COA1, CPSF6, CRACDL, CRX, CRYBB2P1, CTNNA1, CYLC1, DBT, DCAF15, DCAF7, DDX28, DDX3X, DDX54, DIAPH2-AS1, DIO3, DLG1, DNAJC8, DRICH1, DUS2, DYRK1A, E2F1, EBLN2, ECE1,
EDRF1, EEF1A1, EFCAB11, ELF2, ELK4, EMILIN2, EWSR1, EXTL3, EYA3, FANCA, FBXO38, FGF23, FKBP6, FOXC2, FOXN1, FRMD8, FUBP1, FUS, FUT5, FZR1, GALR1, GDF11, GGA2, GGA3, GIPR,
GJA9, GMEB1, GMEB2, GNAT1, GOLGA2P5, GPR135, GRTP1, GTF3C4, GTSE1, GUCA1B, H2AP, H2BC13, H3-4, H4C4, H4C7, HAUS5, HCFC1, HJURP, HMGXB3, HNRNPA3P1, HNRNPD, HOXA7, HOXD9, HRH3, HTR1D,
HTT, ID2B, IGHG1, IL1RAPL1, IL22, JPT2, KCNA4, KCNAB3, KCNC4, KDM4B, KDM4D, KHSRP, KIF24, KIFC1, KLF12, KLHL25, KNTC1, KRT32, KRT35, KRT81, KRTAP5-8, KRTAP5-9, KSR1, LIMK1, LOC100288594,
LOC100506571, LOC646934, LOC729164, LOC79999, LSM14B, MAML3, MAP7D3, MAPK8IP3, MCM3AP, MCMBP, MED25, MKI67, MTMR3, MTOR, MUC8, MYO7B, N4BP3, NACA2, NCAPG, NCAPH, NDUFAF5, NFKB2, NPFFR1, NPHP4, NRAS,
NRF1, NRL, NUP160, NUP188, NUP54, NUP85, NUP88, OCLM, OR1F2P, OR3A3, ORC6, OXCT2, PARP1, PAX3, PCDHB17P, PCDHGA11, PCDHGA9, PCDHGB5, PDE3A, PHF7, PHF8, PHLDB1, PKD2L1, PKMYT1, PLK4,
POLDIP3, POLG2, POLQ, POU3F4, PPIA, PREX2, PRIM2, PRKAA2, PRPF31, PSMC3IP, PSME4, PTPRJ, PYGO1, QPCTL, QSER1, RAD51, RAD54L2, RARA, RBBP9, RBL1, RBM17, RBMXL2, RBP3, RECQL4, RECQL5,
RFC1, RHBG, RIN3, RMND5B, RO60, RORC, RPS6, RTEL1, S100A5, S1PR2, SAFB2, SEMA6B, SENP3, SETD1A, SETD2, SH3GL1, SHPK, SLC19A4P, SLCO5A1, SMAD4, SMAD9, SMARCC1, SMARCD1, SMC4, SMG6,
SMIM2, SOCS3, SPAG5, SPAG9, SPPL2B, SRRT, ST3GAL2, STAG1, STAG3L1, SYMPK, SZRD1, TADA2A, TAF9B, TARDBP, TCP11, TEDAR, TIMELESS, TMPRSS5, TOP3A, TRAF2, TRAIP, TRAPPC10, TUBA1B, U2AF2, UBE2D2,
VWA7, WAPL, WDCP, WDHD1, WDR59, WDR62, WRAP53, YIF1B, YTHDC1, YY2, ZBTB39, ZBTB5, ZBTB7A, ZC3H7B, ZCCHC4, ZFYVE9, ZIC4, ZNF143, ZNF16, ZNF197, ZNF24, ZNF280B, ZNF639, ZNF710, ZSCAN12
